Organism: Homo sapiens
Source: CM4AI KOLF21J CRISPRi Gene Perturbation Atlas, Harmonizome

Up-regulated genes (281):
ABCC2 ABCC6 ABCC9 ABCG2 ABTB1 ACP7 ACTA2 ADAMTS15 ADGRE3 AKR7L APOL6 ARG1 ARHGAP20 ARHGAP21 ARHGAP36 ARL8A ASIC3 ASIC4 ATP5MK BACH2 BCAM BCAS1 BHLHE41 BIRC3 BTK
BTNL2 C11orf42 C15orf61 C19orf38 C1orf105 C1QTNF7 C3orf49 CALCB CALML5 CAPN11 CATSPERD CBX6 CCDC92 CD300LG CD96 CDC20B CDH22 CDH23 CDH26 CDH4 CEBPA CENPA CEP63 CES4A CFAP107
CFAP52 CHAD CHRM1 CHRND CIMAP1D CLEC14A CLEC4F CLPSL2 COL19A1 COL9A2 COL9A3 COLEC10 COTL1 CRISPLD1 CTF1 CTSF CX3CR1 CXCL1 CYSLTR1 CYSRT1 DCAF4L1 DDX3X DES DGAT2L6 DLK1
DNAH17 DOCK10 DPEP2 EFCAB8 EFNB1 EIF4E1B EMC2 EPHX4 ESR1 FAM167B FAM228A FAM90A1 FBXO15 FCER1G FDX1 FGD5 FLRT3 FMO1 FNDC8 FOXN3 FOXRED2 GAB3 GAGE10 GAGE12F GARIN6
GC GDPD3 GGT5 GJB6 GLIPR1 GLIPR1L1 GLRA3 GNG13 GOLGA5 GRIN2C GTF2A1L H2BC1 HLA-DQB2 HMCN1 HMX3 HPD HSD3B7 HSPB6 HSPB7 HTR1E HTR3B IDUA IL16 IMPG2 INHA
INSL6 IRX4 ISL1 ITPR3 ITPRID1 KCNA2 KCNAB3 KCNN4 KCTD4 KIAA1143 KIF2C KLB KLHL35 KYNU LAPTM5 LETM1 LHX6 LMNB1 LRRC14B LRRC36 LRRC73 LXN LY6H LYL1 MASTL
MC5R MCTP2 MFNG MILR1 MPIG6B MRPL44 MT1M MYADML2 MYZAP NECAB2 NECAB3 NIM1K NIPSNAP3B NOD2 NOTO NOTUM NPY1R NR4A3 OCM OLIG3 OR10AG1 OR52N2 OR7D2 OR8H1 OSTM1
OXCT1 OXCT2 PABPC1L2B PADI1 PCDHAC1 PCDHB1 PCDHB7 PGA5 PHYHIP PIWIL3 PJVK PKDCC PKP1 PLD6 PODN PPP2R1A PRB1 PRB4 PROB1 PROS1 PRRT1B PSRC1 PSTPIP1 PYGO2 RAB36
RAD51AP1 RAD9B RASGRF1 RASSF4 RB1 RBBP9 REELD1 RERG RGPD3 RIMBP2 RPA4 RPS28 RRH RSPH10B RUFY4 S100A5 SDC1 SEMA3G SGMS1 SHE SLA SLC15A5 SLC2A5 SLC30A8 SLC6A1
SLC6A4 SMIM32 SMIM36 SMR3B SNU13 SNUPN SP100 SPAG8 SPAM1 SPDYE11 SPINK1 SPINK9 SPMIP2 SPMIP9 SPX STARD5 STX11 STYXL2 SYT15 TACSTD2 TAF7L TAS1R1 TBXA2R TENT5D TEX55
TLCD2 TLR6 TMEM176B TMEM190 TMEM253 TMEM86A TMPO TNC TNFSF4 TNIP3 TNR TPPP2 TREML1 TRIM75 TRIP6 TUBA8 UBE2L5 UNC13C UPK3BL2 USP48 VENTX VWA3A WDR27 WFDC9 WNK4
ZAR1L ZFR2 ZNF136 ZNF784 ZPBP ZSCAN5B

Silenced gene: ERCC6L
